# UV

Organism: Mus musculus
Source: PTMsigDB
Category: sites that change under a treatment, curated by PhosphoSitePlus

Proteins with sites that go up (21):
- Akt1 (Akt serine/threonine kinase 1): S473 up; T308 up; PMID 15537652, 11507090, 12384526, 11350959
- Atf2 (activating transcription factor 2): T53 up; PMID 15350216, 16818236, 12110590
- Atm (ataxia telangiectasia mutated): S1987 up; PMID 17803907, 16949371, 17244605, 17124492
- Bad (BCL2-associated agonist of cell death): S112 up; PMID 11983683, 10574959
- Chek1 (checkpoint kinase 1): S317 up; S345 up; PMID 17242188, 18606783, 12234250, 18381462, 21921034, 24403078
- Creb1 (cAMP responsive element binding protein 1): S133 up; PMID 17283137, 11909979
- Eif2s1 (eukaryotic translation initiation factor 2, subunit 1 alpha): S52 up; PMID 12176355, 15184376
- H2ax (H2A.X variant histone): S139 up
- Jun (Jun proto-oncogene, AP-1 transcription factor subunit): S63 up; PMID 15350216, 18316603, 11896587, 16973441, 16818236, 21463260
- Mapk1 (mitogen-activated protein kinase 1): T183 up; Y185 up; PMID 11278279, 16818236, 12384526, 11909979
- Mapk14 (mitogen-activated protein kinase 14): T180 up; Y182 up; PMID 12176355, 15302877, 7535770, 11983683, 11278279, 11909979
- Mapk3 (mitogen-activated protein kinase 3): T203 up; Y205 up; PMID 15537652, 12955074, 11983683, 11278279, 16818236, 12384526 and 1 more
- Mapk8 (mitogen-activated protein kinase 8): T183 up; Y185 up; PMID 18316603, 12176355, 11278279, 16973441
- Mapk9 (mitogen-activated protein kinase 9): T183 up; Y185 up; PMID 16061178, 16973441
- P42225: S727 up
- P84244: S28 up
- Polr2a (polymerase (RNA) II (DNA directed) polypeptide A): S1619 up; PMID 17129780, 19037258
- Q9JKK8: S431 up
- Rps6ka1 (ribosomal protein S6 kinase A1): S352 up; T348 up; PMID 15550455, 11278279
- Stat3 (signal transducer and activator of transcription 3): S727 up; Y705 up; PMID 11553624, 17283176, 17295906
- Trp53 (transformation related protein 53): S18 up; PMID 17803907, 18367668, 12397362, 11470783, 16729035, 10656682 and 6 more; S20 up; S386 up
